Gene list: 9hr sulindac
Species: Rattus norvegicus
Database: Enrichr library TG GATES 2020
Set type: genes differentially expressed in rat or human cells and tissues after a compound
Resource: https://toxico.nibiohn.go.jp/english/

Genes (113):
- Rbl1 (RB transcriptional corepressor like 1)
- Shcbp1 (SHC binding and spindle associated 1)
- Cxcl1 (C-X-C motif chemokine ligand 1)
- Chmp4c (charged multivesicular body protein 4C)
- Txnrd1 (thioredoxin reductase 1)
- Eml2 (EMAP like 2)
- Pabpc1l2a (poly(A) binding protein, cytoplasmic 1-like 2A)
- Coq10a (coenzyme Q10A)
- Mdh1 (malate dehydrogenase 1)
- Krt18 (keratin 18)
- Dstl1 (dystonin like 1)
- Il1r1 (interleukin 1 receptor type 1)
- Cyfip2 (cytoplasmic FMR1 interacting protein 2)
- Prpf4b (pre-mRNA processing factor 4B)
- Plekha6 (pleckstrin homology domain containing A6)
- Atp13a5 (ATPase 13A5)
- Junb (JunB proto-oncogene, AP-1 transcription factor subunit)
- Htatip2 (HIV-1 Tat interactive protein 2)
- Ccdc66 (coiled-coil domain containing 66)
- Tbkbp1 (TBK1 binding protein 1)
- Zeb2 (zinc finger E-box binding homeobox 2)
- Ptprd (protein tyrosine phosphatase, receptor type, D)
- Zfand2a (zinc finger AN1-type containing 2A)
- Srxn1 (sulfiredoxin 1)
- Hmgcr (3-hydroxy-3-methylglutaryl-CoA reductase)
- Chaf1a (chromatin assembly factor 1 subunit A)
- Wfdc3 (WAP four-disulfide core domain 3)
- Csrp2 (cysteine and glycine-rich protein 2)
- Ap1s3 (adaptor related protein complex 1 subunit sigma 3)
- Kcnh5 (potassium voltage-gated channel subfamily H member 5)
- Unc5cl (unc-5 family C-terminal like)
- Slc6a9 (solute carrier family 6 member 9)
- Gstt1 (glutathione S-transferase theta 1)
- Polr3g (RNA polymerase III subunit G)
- Pkdcc (protein kinase domain containing, cytoplasmic)
- Slc1a4 (solute carrier family 1 member 4)
- Tmem50b (transmembrane protein 50B)
- LOC102547242 (uncharacterized LOC102547242)
- Osgin1 (oxidative stress induced growth inhibitor 1)
- Ndc1 (NDC1 transmembrane nucleoporin)
- Tsku (tsukushi, small leucine rich proteoglycan)
- Klf6 (KLF transcription factor 6)
- Pnpla3 (patatin like domain 3, 1-acylglycerol-3-phosphate O-acyltransferase)
- Hycc2 (hyccin PI4KA lipid kinase complex subunit 2)
- Trib3 (tribbles pseudokinase 3)
- Cstpp1 (centriolar satellite-associated tubulin polyglutamylase complex regulator 1)
- Stat3 (signal transducer and activator of transcription 3)
- Jun (Jun proto-oncogene, AP-1 transcription factor subunit)
- LOC102555400
- Cux2 (cut-like homeobox 2)
- Dguok (deoxyguanosine kinase)
- Cwc22 (CWC22 spliceosome associated protein)
- Grem2 (gremlin 2, DAN family BMP antagonist)
- Slc13a4 (solute carrier family 13 member 4)
- Tat (tyrosine aminotransferase)
- Chek1 (checkpoint kinase 1)
- Atf3 (activating transcription factor 3)
- Sdad1 (SDA1 domain containing 1)
- Mal2 (mal, T-cell differentiation protein 2)
- Bfar (bifunctional apoptosis regulator)
- Dennd2a (DENN domain containing 2A)
- Flii (FLII, actin remodeling protein)
- LOC102551211
- Foxa1 (forkhead box A1)
- Gstt3 (glutathione S-transferase, theta 3)
- Nqo1 (NAD(P)H quinone dehydrogenase 1)
- Xbp1 (X-box binding protein 1)
- Hmmr (hyaluronan-mediated motility receptor)
- Lrat (lecithin retinol acyltransferase)
- Hmox1 (heme oxygenase 1)
- Col12a1 (collagen type XII alpha 1 chain)
- Ddx60 (DEXD/H-box helicase 60)
- Net1 (neuroepithelial cell transforming 1)
- Dido1 (death inducer-obliterator 1)
- Tma16 (translation machinery associated 16 homolog)
- Arl6 (ARF like GTPase 6)
- Eif2ak2 (eukaryotic translation initiation factor 2-alpha kinase 2)
- Cyp3a9 (cytochrome P450, family 3, subfamily a, polypeptide 9)
- Phf7 (PHD finger protein 7)
- Ilf2 (interleukin enhancer binding factor 2)
- Gsta3 (glutathione S-transferase alpha 3)
- B4galt6 (beta-1,4-galactosyltransferase 6)
- Msrb3 (methionine sulfoxide reductase B3)
- Ccl24 (C-C motif chemokine ligand 24)
- Lurap1l (leucine rich adaptor protein 1-like)
- Fgf21 (fibroblast growth factor 21)
- Cdyl2 (chromodomain Y-like 2)
- Tp53inp1 (tumor protein p53 inducible nuclear protein 1)
- Slc35e3 (solute carrier family 35, member E3)
- Nfe2l2 (NFE2 like bZIP transcription factor 2)
- Mcm5 (minichromosome maintenance complex component 5)
- Hmgn3 (high mobility group nucleosomal binding domain 3)
- Nfya (nuclear transcription factor Y subunit alpha)
- Cyp1a2 (cytochrome P450, family 1, subfamily a, polypeptide 2)
- Adamts7 (ADAM metallopeptidase with thrombospondin type 1 motif, 7)
- Mx2 (MX dynamin like GTPase 2)
- Mcm10 (minichromosome maintenance 10 replication initiation factor)
- Pcp4l1 (Purkinje cell protein 4-like 1)
- Cyp1a1 (cytochrome P450, family 1, subfamily a, polypeptide 1)
- Sez6 (seizure related 6 homolog)
- Lmnb1 (lamin B1)
- Stac3 (SH3 and cysteine rich domain 3)
- Irf1 (interferon regulatory factor 1)
- Harbi1 (harbinger transposase derived 1)
- Pptc7 (protein phosphatase targeting COQ7)
- Hnf4a (hepatocyte nuclear factor 4, alpha)
- Cxcl9 (C-X-C motif chemokine ligand 9)
- Nupr1 (nuclear protein 1, transcriptional regulator)
- Foxn3 (forkhead box N3)
- Usp7 (ubiquitin specific peptidase 7)
- Angptl4 (angiopoietin-like 4)
- Hsf2 (heat shock transcription factor 2)
- Epm2aip1 (EPM2A interacting protein 1)
